# AC-05-MR83_0.01uM

Organism: Homo sapiens
Source: Harmonizome dataset NIBR DRUG-seq U2OS MoA Box Gene Expression Profiles
Set type: drug perturbation
Association: gene-drug perturbation associations by differential expression of gene following drug perturbation
Measurement: gene expression by RNA-seq

Dose=0.01uM, (4-Amino-2-((4-(4-methylpiperazin-1-yl)phenyl)amino)thiazol-5-yl)(2,6-difluorophenyl)methanone, CDK4 Inhibitors targeting CCND3, CDK4, CCNA1, CCNB2, CCNB3 (Novartis, 9867295)

Increased expression (1):
- APRT (adenine phosphoribosyltransferase)

Link: https://pubchem.ncbi.nlm.nih.gov/compound/9867295
